Organism: Homo sapiens
Source: Harmonizome dataset Tahoe Therapeutics Tahoe 100M Perturbation Atlas
Set type: drug perturbation
Association: gene-drug perturbation associations by differential expression of gene following drug perturbation
Measurement: gene expression by RNA-seq

Increased expression (100):
NALF1, PTPRD, VCL, LSAMP, IGFBP3, VMP1, EXT1, ZBTB20, LRFN5, PACS1, NRG1, BCAS3, PTPRK, PLPP1, PDE10A, NPAS2, CEMIP, CDH13, IMMP2L, RBMS3, RAD51B, ANTXR1, THSD4, ARID1B, RASSF8,
MX2, PDE3A, MYCN, COL4A5, DNM3, GLCCI1, STK38L, LPP, MAML2, FRMD4A, SERPINE1, PTEN, KLHL13, PRKCA, RIGI, HSPD1, SIK2, RNF213, BMPR2, FN1, CRH, ST6GALNAC3, PTPRE, EGR1, GREM2,
SMARCC1, FNDC3A, SLIT2, FAM107B, SENP6, SLITRK6, NR4A3, PITPNC1, TRPS1, THSD7A, NFKB1, ZNF804A, VCAN, CPED1, AKAP12, COL6A3, ARHGAP24, PLSCR1, SMAD6, MAPK10, MBD5, ZCCHC7, PHF14, RAB7A, FHIT,
CUX1, CACNA2D1, LRP1B, FOXP1, FERMT2, MCL1, UBXN4, BDKRB2, OXR1, TNFRSF19, SLFN5, PTPRG, PARP14, ATRX, DIAPH2, GAB2, RUNX1T1, RABGEF1, ADGRB3, TFPI, SDK1, STXBP4, TBL1X, CCAR1, PRRX1

Decreased expression (100):
IGF2, GAPDH, DDX1, VIM, FAM13A, LPIN1, PTMA, HELZ, HAND2, DST, RPL38, COL1A1, FNBP1, GBE1, NPEPPS, KDM3A, UBR5, SCN9A, FNDC3B, NEK7, DSCAM, SETD5, CLTC, ZNF292, HIF1A,
OGA, XPO1, WDR45B, ADAR, FMN1, LUC7L3, NIPBL, NUCKS1, SYT1, ZFAND3, LMNA, SBF2, P4HA1, EIF1, PLAT, ACSL3, RPS6, CALM2, MBNL2, SQSTM1, PKM, HSP90B1, PTK2, TNKS, POLR2A,
RPS2, TBL1XR1, SMG7, NBAS, FXR1, BBX, CDC27, ANXA2, H3-3B, TMTC2, TOP2A, ANKHD1, PFKFB4, GARS1, SPTBN1, MARCHF6, MEIS2, PRTG, PPP3R1, SLMAP, HNRNPH1, MXI1, SPAG9, CNOT1, MDM2,
EPRS1, CLINT1, PRRC2C, NAP1L1, RBPJ, ARID4B, UBC, SSBP2, NF1, ANKS1B, PAPOLA, TAF1D, UBE2O, CASC3, FOXK2, PPP2R2A, LAMC1, PIAS1, SRP54, RUNX1, ITGB1, ZMYM2, EPHA3, KMT2C, COL3A1

Gene set: Ritonavir_CHP-212
Ritonavir perturbation in CHP-212 cell line (Tahoe Therapeutics)
